Organism: Homo sapiens
Source: Enrichr library LINCS L1000 Chem Pert
Set type: genes differentially expressed after treatment with a drug or compound
Resource: https://clue.io/

Up-regulated or higher (110):
- ABCG1 (ATP binding cassette subfamily G member 1)
- AKAP8L (A-kinase anchoring protein 8 like)
- ALDH1A3 (aldehyde dehydrogenase 1 family member A3)
- AMIGO2 (adhesion molecule with Ig like domain 2)
- AREG (amphiregulin)
- ASPH (aspartate beta-hydroxylase)
- CCDC92 (coiled-coil domain containing 92)
- CCL18 (C-C motif chemokine ligand 18)
- CCN1 (cellular communication network factor 1)
- CD59 (CD59 molecule (CD59 blood group))
- CDH11 (cadherin 11)
- CDH3 (cadherin 3)
- CDKN1A (cyclin dependent kinase inhibitor 1A)
- CPM (carboxypeptidase M)
- CTSB (cathepsin B)
- CXCR4 (C-X-C motif chemokine receptor 4)
- DDB2 (damage specific DNA binding protein 2)
- DDX3Y (DEAD-box helicase 3 Y-linked)
- DHRS2 (dehydrogenase/reductase 2)
- DSP (desmoplakin)
- DUSP6 (dual specificity phosphatase 6)
- EFNB2 (ephrin B2)
- EPHX1 (epoxide hydrolase 1)
- FEZ1 (fasciculation and elongation protein zeta 1)
- FOLR1 (folate receptor alpha)
- FOSL1 (FOS like 1, AP-1 transcription factor subunit)
- FOSL2 (FOS like 2, AP-1 transcription factor subunit)
- GADD45A (growth arrest and DNA damage inducible alpha)
- GADD45B (growth arrest and DNA damage inducible beta)
- GBE1 (1,4-alpha-glucan branching enzyme 1)
- GBP1 (guanylate binding protein 1)
- GM2A (ganglioside GM2 activator)
- GOLGA8A (golgin A8 family member A)
- GPX3 (glutathione peroxidase 3)
- H1-2 (H1.2 linker histone, cluster member)
- HBEGF (heparin binding EGF like growth factor)
- HES1 (hes family bHLH transcription factor 1)
- HLA-DQA1 (major histocompatibility complex, class II, DQ alpha 1)
- HLA-DQB1 (major histocompatibility complex, class II, DQ beta 1)
- HSP90B1 (heat shock protein 90 beta family member 1)
- IER5 (immediate early response 5)
- IFI27 (interferon alpha inducible protein 27)
- IFI6 (interferon alpha inducible protein 6)
- IGFBP3 (insulin like growth factor binding protein 3)
- IGKV4-1 (immunoglobulin kappa variable 4-1)
- INPP1 (inositol polyphosphate-1-phosphatase)
- JAG1 (jagged canonical Notch ligand 1)
- JUND (JunD proto-oncogene, AP-1 transcription factor subunit)
- KCTD5 (potassium channel tetramerization domain containing 5)
- KRT7 (keratin 7)
- LAMC2 (laminin subunit gamma 2)
- LGMN (legumain)
- LIMCH1 (LIM and calponin homology domains 1)
- LIPG (lipase G, endothelial type)
- LOC100272216
- LRPAP1 (LDL receptor related protein associated protein 1)
- MAF (MAF bZIP transcription factor)
- MAFF (MAF bZIP transcription factor F)
- MAGEA3 (MAGE family member A3)
- MAGEA6 (MAGE family member A6)
- MAOA (monoamine oxidase A)
- MAP1B (microtubule associated protein 1B)
- MAP1LC3B (microtubule associated protein 1 light chain 3 beta)
- MCOLN1 (mucolipin TRP cation channel 1)
- MIR22HG (MIR22 host gene)
- MLLT11 (MLLT11 transcription factor 7 cofactor)
- MS4A4A (membrane spanning 4-domains A4A)
- NDRG1 (N-myc downstream regulated 1)
- NMB (neuromedin B)
- NT5E (5'-nucleotidase ecto)
- P4HA1 (prolyl 4-hydroxylase subunit alpha 1)
- P4HA2 (prolyl 4-hydroxylase subunit alpha 2)
- PDGFA (platelet derived growth factor subunit A)
- PHLDA2 (pleckstrin homology like domain family A member 2)
- PINK1 (PTEN induced kinase 1)
- PLA2G15 (phospholipase A2 group XV)
- PMAIP1 (phorbol-12-myristate-13-acetate-induced protein 1)
- PRSS21 (serine protease 21)
- RAMP1 (receptor activity modifying protein 1)
- RNASE1 (ribonuclease A family member 1, pancreatic)
- RPS27L (ribosomal protein S27 like)
- S100A7 (S100 calcium binding protein A7)
- SAMD4A (sterile alpha motif domain containing 4A)
- SAT1 (spermidine/spermine N1-acetyltransferase 1)
- SELENOP (selenoprotein P)
- SERPINB5 (serpin family B member 5)
- SERPINE1 (serpin family E member 1)
- SF1 (splicing factor 1)
- SFN (stratifin)
- SLC16A3 (solute carrier family 16 member 3)
- SNAI2 (snail family transcriptional repressor 2)
- SRPX (sushi repeat containing protein X-linked)
- TAP1 (transporter 1, ATP binding cassette subfamily B member)
- TBX3 (T-box transcription factor 3)
- TCIM (transcriptional and immune response regulator)
- TENT5A (terminal nucleotidyltransferase 5A)
- TFAP2B (transcription factor AP-2 beta)
- TFPI (tissue factor pathway inhibitor)
- THBD (thrombomodulin)
- TMEM45A (transmembrane protein 45A)
- TMEM59 (transmembrane protein 59)
- TNFRSF12A (TNF receptor superfamily member 12A)
- TOX3 (TOX high mobility group box family member 3)
- TRIM22 (tripartite motif containing 22)
- TSC22D3 (TSC22 domain family member 3)
- TSPAN3 (tetraspanin 3)
- TUBB2B (tubulin beta 2B class IIb)
- TXNIP (thioredoxin interacting protein)
- WNK1 (WNK lysine deficient protein kinase 1)
- ZMAT3 (zinc finger matrin-type 3)

Down-regulated or lower (122):
- AARS1 (alanyl-tRNA synthetase 1)
- ABCE1 (ATP binding cassette subfamily E member 1)
- AKR1C3 (aldo-keto reductase family 1 member C3)
- ANP32B (acidic nuclear phosphoprotein 32 family member B)
- ANP32E (acidic nuclear phosphoprotein 32 family member E)
- ASNS (asparagine synthetase (glutamine-hydrolyzing))
- ASPM (assembly factor for spindle microtubules)
- ATAD2 (ATPase family AAA domain containing 2)
- AURKA (aurora kinase A)
- AURKB (aurora kinase B)
- BARD1 (BRCA1 associated RING domain 1)
- BIRC5 (baculoviral IAP repeat containing 5)
- BUB1 (BUB1 mitotic checkpoint serine/threonine kinase)
- CCNA2 (cyclin A2)
- CCNB2 (cyclin B2)
- CDC20 (cell division cycle 20)
- CDC25A (cell division cycle 25A)
- CDCA3 (cell division cycle associated 3)
- CDCA4 (cell division cycle associated 4)
- CDK1 (cyclin dependent kinase 1)
- CDKN3 (cyclin dependent kinase inhibitor 3)
- CENPA (centromere protein A)
- CENPE (centromere protein E)
- CENPF (centromere protein F)
- CENPN (centromere protein N)
- CENPU (centromere protein U)
- CEP55 (centrosomal protein 55)
- CHEK2 (checkpoint kinase 2)
- CHI3L1 (chitinase 3 like 1)
- CKS1B (CDC28 protein kinase regulatory subunit 1B)
- CKS2 (CDC28 protein kinase regulatory subunit 2)
- CX3CR1 (C-X3-C motif chemokine receptor 1)
- DBF4 (DBF4-CDC7 kinase regulatory subunit)
- DCPH1 (damage control phosphatase 1)
- DHFR (dihydrofolate reductase)
- DLGAP5 (DLG associated protein 5)
- ESR1 (estrogen receptor 1)
- EXO1 (exonuclease 1)
- FANCI (FA complementation group I)
- FEN1 (flap structure-specific endonuclease 1)
- FOXM1 (forkhead box M1)
- GINS1 (GINS complex subunit 1)
- GINS2 (GINS complex subunit 2)
- GTSE1 (G2 and S-phase expressed 1)
- H2AZ2 (H2A.Z variant histone 2)
- HJURP (Holliday junction recognition protein)
- HMGB2 (high mobility group box 2)
- HMMR (hyaluronan mediated motility receptor)
- HSPA8 (heat shock protein family A (Hsp70) member 8)
- IARS1 (isoleucyl-tRNA synthetase 1)
- IMPA2 (inositol monophosphatase 2)
- ITM2A (integral membrane protein 2A)
- JCHAIN (joining chain of multimeric IgA and IgM)
- KIF11 (kinesin family member 11)
- KIF14 (kinesin family member 14)
- KIF15 (kinesin family member 15)
- KIF4A (kinesin family member 4A)
- LBR (lamin B receptor)
- LMNB1 (lamin B1)
- LTF (lactotransferrin)
- MAD2L1 (mitotic arrest deficient 2 like 1)
- MCM10 (minichromosome maintenance 10 replication initiation factor)
- MCM2 (minichromosome maintenance complex component 2)
- MCM3 (minichromosome maintenance complex component 3)
- MCM5 (minichromosome maintenance complex component 5)
- MCM6 (minichromosome maintenance complex component 6)
- MCM7 (minichromosome maintenance complex component 7)
- MGP (matrix Gla protein)
- MKI67 (marker of proliferation Ki-67)
- MSH2 (mutS homolog 2)
- MYB (MYB proto-oncogene, transcription factor)
- MYBL1 (MYB proto-oncogene like 1)
- MYBL2 (MYB proto-oncogene like 2)
- MYC (MYC proto-oncogene, bHLH transcription factor)
- NCAPG (non-SMC condensin I complex subunit G)
- NCAPG2 (non-SMC condensin II complex subunit G2)
- NCAPH (non-SMC condensin I complex subunit H)
- NDC80 (NDC80 kinetochore complex component)
- PAICS (phosphoribosylaminoimidazole carboxylase and phosphoribosylaminoimidazolesuccinocarboxamide synthase)
- PBK (PDZ binding kinase)
- PLK1 (polo like kinase 1)
- PLK4 (polo like kinase 4)
- POLD2 (DNA polymerase delta 2, accessory subunit)
- POLE2 (DNA polymerase epsilon 2, accessory subunit)
- POLR2I (RNA polymerase II subunit I)
- PRC1 (protein regulator of cytokinesis 1)
- PRIM1 (DNA primase subunit 1)
- PSIP1 (PC4 and SRSF1 interacting protein 1)
- PSMG1 (proteasome assembly chaperone 1)
- PTGER2 (prostaglandin E receptor 2)
- RANBP1 (RAN binding protein 1)
- RFC3 (replication factor C subunit 3)
- RFC4 (replication factor C subunit 4)
- RGS4 (regulator of G protein signaling 4)
- RRM1 (ribonucleotide reductase catalytic subunit M1)
- RRM2 (ribonucleotide reductase regulatory subunit M2)
- SERPINA1 (serpin family A member 1)
- SKP2 (S-phase kinase associated protein 2)
- SMAD1 (SMAD family member 1)
- SMC2 (structural maintenance of chromosomes 2)
- SMC4 (structural maintenance of chromosomes 4)
- SPAG5 (sperm associated antigen 5)
- SPC25 (SPC25 component of NDC80 kinetochore complex)
- SPINK1 (serine peptidase inhibitor Kazal type 1)
- STMN1 (stathmin 1)
- SYT1 (synaptotagmin 1)
- TBL1X (transducin beta like 1 X-linked)
- TIMELESS (timeless circadian regulator)
- TMEM109 (transmembrane protein 109)
- TMEM14A (transmembrane protein 14A)
- TMEM97 (transmembrane protein 97)
- TMPO (thymopoietin)
- TOP2A (DNA topoisomerase II alpha)
- TPX2 (TPX2 microtubule nucleation factor)
- TRIP13 (thyroid hormone receptor interactor 13)
- TTK (TTK protein kinase)
- TUBB (tubulin beta class I)
- VRK1 (VRK serine/threonine kinase 1)
- XBP1 (X-box binding protein 1)
- XPOT (exportin for tRNA)
- YKT6 (YKT6 vesicular SNARE protein)
- ZDHHC6 (zDHHC palmitoyltransferase 6)

Gene set: LJP005 MCF7 24H-mitoxantrone-1.11
